Organism: Homo sapiens
Source: Enrichr library RNAseq Automatic GEO Signatures Human
Set type: genes differentially expressed between conditions of a GEO RNA-seq study

Up-regulated or higher (250):
CBX2, RNASEH2C, KARS1, ATAD3C, FAU, ATP6V1C2, HMGB1P5, KCTD12, RPL27A, TRMT112, TCF25, TSPAN6, SUMO2, LYAR, EIF1, CTPS1, YWHAB, SRPRB, BEX1, RPS4X, JAM3, UBA52, APRT, NME1, HDAC2,
CALML4, CCT4, TUBA1C, PCDH17, RPL13, FTSJ3, PTGR1, PSMD7, RWDD1, RPSA, LRATD2, RAN, RPL32, RBMX, AK2, ANP32B, RPL13A, LDHA, SNU13, TOMM22, HSPA1B, MRPL3, TMED10, TRAPPC3, COX7B,
PPIF, PRKAR2A, COMMD6, MT-ND3, MT-ND4L, MRPS21, FBRSL1, PLEKHO1, RPS3, APOOL, EIF3J, JTB, PTGDR2, SPOP, ZNF561, POMP, RBM8A, SFXN4, IMP4, SRSF7, HDDC2, MMACHC, NEFL, DCTPP1, TCP1,
EN2, BRD7, MARCKS, CTC-479C5.12, SLC35B1, TRAPPC2L, RPL21, PSMD1, NMT1, LRPAP1, EIF2B2, HMGN5, H3-3B, GATAD2A, NUCKS1, CD2BP2, HSPE1, STT3A, MIF4GD, PSMA7, POU4F1, CAD, YWHAQ, PRMT1, PTPMT1,
TFDP1, DNAJC8, RPL36, TRA2B, SNRPD1, POLE3, SLC16A1, AP3D1, CFL1, NME6, SUPT4H1, CHORDC1, IDH3A, MAGED1, ALG3, NDUFAF3, OAF, H2AZ1, RRP7A, WDR43, NDUFC2, PNO1, TMEM18, LAMP1, EIF5,
RPL22L1, SRSF11, SRP72, SNRPB2, RBM3, PABPC4, NUCLEOLIN, B4GALT5, SRSF1, RPL35A, ZDHHC7, UCHL3, UGCG, YIPF2, PTBP1, RNF7, UQCC5, PPIA, EIF5B, FUNDC2, EFNB2, TUBB, PDHB, EMG1, RPL36AL,
LTV1, CLIC2, TOMM7, PDCD2, PRDX1, MRPL11, WDR77, FUS, RPL14, ATP5MC3, KHSRP, HNRNPDL, DKC1, RBM39, THRAP3, MESD, RBM25, SERBP1, PSMB1, MPHOSPH6, SRSF6, LETM1, HSP90AA1, ATP1B3, COXFA4,
NSA2, PA2G4, NFRKB, CYCS, MRPS18C, SLC25A11, NUP93, ARPC4, DENR, MT-ND1, EMC3-AS1, NKTR, HNRNPK, GPATCH4, NAT10, FZD8, DAZAP1, CHTOP, SNRPG, C1orf56, FIBP, CXADR, ZDHHC3, CLPTM1L, GGCX,
RP11-603J24.9, PSMG1, ID3, CWC15, HMGB1, BAIAP3, ISY1, ATP5PB, SRR, NUTF2, AHCYL1, MTHFD1, RPUSD4, SUMO3, PSMA4, MAX, LUC7L3, SIX3, RPL31, PDHA1, TIMM13, NPM1, GINS2, ZNF503, HNRNPD,
RTRAF, TRAPPC4, RNF126, POLR2E, HM13, VPS72, LSMEM2, SRSF2, TMEM258, CMSS1, FTSJ1, MED28, RP11-345J4.5, MEX3A, POMT2, DDX27, PHB1, FAM217B, STOML2, CIMIP2A, ZNF618, IRS2, TMEM161A, EBNA1BP2, EI24

Down-regulated or lower (250):
ABCB1 ACAA2 ACTR6 ADD3 ADGRV1 AFF4 AGPAT5 AIFM1 AP000769.1 APEX1 ARFGEF3 ARHGAP26 ARHGAP29 ARHGAP5 ARID5B ASPM ATAD2 ATF7IP ATP2B1 ATP9B ATXN1 BACH2 BASP1 BNIP3L BRCA2
BTG1 C6orf62 CAPN12 CASP8AP2 CAST CAV1 CCDC144BP CCND2 CD2AP CDC42BPA CDH2 CEBPE CEBPG CELF2 CEP192 CEP89 CFL2 CHD8 CKAP2 CLIC4 COL14A1 CPE CREM CSRP2 DDX50
DOCK4 DSC3 DSG2 DST DUSP6 DYNC1H1 EIF4B ELAVL2 ELL2 EPCAM EPHA7 EPM2AIP1 EPS8 ERO1B ESCO2 EXOC6 FAM111B FAM184A FAT3 FLT1 FOXB1 FRMPD4 GAS2L3 GATA3 GLO1
GPM6B GSE1 GTF2I H1-2 H1-4 HECTD1 HELZ HIF1A HMGA2 HOXA13 HOXC11 HSPA4L IBTK ICE1 IQGAP1 IQGAP2 IRS4 ITGB1 ITPR2 JMJD1C KDM5B KIF18A KIF1A KIFBP KLHL15
KMT2A KMT2C LAMB1 LAMC1 LARS1 LEMD3 LIFR LIMA1 LMNA LONRF2 LSM14A MAP1B MAST4 MCPH1 MDM2 MET MIA3 MINDY3 MKI67 MNS1 MON2 MORF4L2 MSRB3 MT-ND5 MTRNR2L12
MTRNR2L8 MTUS1 MYEF2 MYO1B MYO6 NCAM1 NCOA7 NEDD4L NF1 NFIA NFIB NIBAN1 NIN NIPBL NIPSNAP1 NRCAM NRP1 NRXN3 NSD3 NUP155 OCIAD2 OCLN OGA OPTN OSBPL8
OTULINL OXCT1 PALLD PAPSS2 PARP14 PAWR PBX3 PCDH7 PCM1 PCNT PHIP PHLPP1 PKM PLS3 PMAIP1 PNMA2 PNRC1 POLA1 POLR2A PPP1R9A PRIM1 PRKDC PRR14L PRRC2B PSME1
PTPN13 PTPN14 PYGL RAB3IP RALGAPA1 RB1 RECQL RFC3 ROBO1 RORA RP11-641D5.1 RPL17 RSRP1 RTKN2 SACK1A SAT1 SATB1 SCIN SCML1 SEMA3C SENP6 SETX SHTN1 SIPA1L2 SKAP2
SKIC3 SLC12A2 SLC24A5 SLC35E2B SLC38A1 SLF2 SLFN5 SMARCA2 SMCHD1 SOX4 SPAG9 SPINT2 SPTBN1 STK26 STRN3 SYNE2 TARS1 TBC1D15 TCF4 TEAD1 TES TFAP2A TIMP3 TMEM191C TNKS
TXNRD1 UACA UBA2 UBE2H UBR4 USP15 VCAN VIM VPS13A VPS13C WNK1 XPOT YBX3 YME1L1 ZBTB21 ZFP82 ZNF146 ZNF226 ZNF227 ZNF536 ZNF585A ZNF608 ZNF711 ZNF793 ZNF829

Gene set: Usages Slow Rates Flp-In-293 GSE141375 4
Study: GSE141375
